# CPC005 VCAP 24H-calyculin a-10.0

Organism: Homo sapiens
Source: Enrichr library LINCS L1000 Chem Pert
Set type: genes differentially expressed after treatment with a drug or compound
Resource: https://clue.io/

Up-regulated or higher (33):
- ABCD3 (ATP binding cassette subfamily D member 3)
- KCNK1 (potassium two pore domain channel subfamily K member 1)
- FOXC2 (forkhead box C2)
- PRCP (prolylcarboxypeptidase)
- TCF20 (transcription factor 20)
- OPRM1 (opioid receptor mu 1)
- LAP3 (leucine aminopeptidase 3)
- CHD8 (chromodomain helicase DNA binding protein 8)
- ZNF629 (zinc finger protein 629)
- GLP2R (glucagon like peptide 2 receptor)
- CHMP6 (charged multivesicular body protein 6)
- L1CAM (L1 cell adhesion molecule)
- ARL6IP1 (ARL6 interacting reticulophagy regulator 1)
- ASMTL-AS1 (ASMTL antisense RNA 1)
- TMT1A (thiol methyltransferase 1A)
- SMYD3 (SET and MYND domain containing 3)
- CCDC59 (coiled-coil domain containing 59)
- GABBR2 (gamma-aminobutyric acid type B receptor subunit 2)
- LAMB4 (laminin subunit beta 4)
- HOMER2 (homer scaffold protein 2)
- HNF4G (hepatocyte nuclear factor 4 gamma)
- DGCR11 (DiGeorge syndrome critical region gene 11)
- ATP6V0E1 (ATPase H+ transporting V0 subunit e1)
- CD44 (CD44 molecule (IN blood group))
- KLHL21 (kelch like family member 21)
- SLC26A1 (solute carrier family 26 member 1)
- CACNG5 (calcium voltage-gated channel auxiliary subunit gamma 5)
- C11orf71 (chromosome 11 open reading frame 71)
- PAGR1 (PAXIP1 associated glutamate rich protein 1)
- CDKN2D (cyclin dependent kinase inhibitor 2D)
- SUB1 (SUB1 regulator of transcription)
- UTP14A (UTP14A small subunit processome component)
- MCTP1 (multiple C2 and transmembrane domain containing 1)

Down-regulated or lower (23):
- ACOX3 (acyl-CoA oxidase 3, pristanoyl)
- ALPK1 (alpha kinase 1)
- ATXN10 (ataxin 10)
- BCAT1 (branched chain amino acid transaminase 1)
- CCL5 (C-C motif chemokine ligand 5)
- CFLAR (CASP8 and FADD like apoptosis regulator)
- CLIC4 (CLIC family member 4)
- COPB2 (coat protein complex I subunit beta 2)
- CPS1 (carbamoyl-phosphate synthase 1)
- DDX4 (DEAD-box helicase 4)
- DLK2 (delta like non-canonical Notch ligand 2)
- DUSP3 (dual specificity phosphatase 3)
- ELK1 (ETS transcription factor ELK1)
- ELOVL6 (ELOVL fatty acid elongase 6)
- FLT1 (fms related receptor tyrosine kinase 1)
- FZD7 (frizzled class receptor 7)
- LHCGR (luteinizing hormone/choriogonadotropin receptor)
- LSR (lipolysis stimulated lipoprotein receptor)
- PCLAF (PCNA clamp associated factor)
- PDGFRA (platelet derived growth factor receptor alpha)
- PSME2 (proteasome activator subunit 2)
- SATB1 (SATB homeobox 1)
- TIMM17B (translocase of inner mitochondrial membrane 17B)
